Organism: Homo sapiens
Source: Enrichr library LINCS L1000 Chem Pert Consensus Sigs
Set type: genes differentially expressed after treatment with a drug or compound
Resource: https://maayanlab.cloud/sigcom-lincs/#/Download

Up-regulated or higher (247):
PRAME IGFBP5 FST NCAPD3 GGH MAGEA6 KLK11 NUP107 TFPI2 SC5D SMARCA2 AZU1 HSD11B1 FYB1 BACE1 LYST ALDH1A3 DNAJA3 TRMT5 CDKN2A IFI16 STT3A SGK1 CEBPB ALDH3A1
GPNMB LCN2 RELN C1QTNF3 PTGDS IKBKE HOXA10 EXOSC4 LEF1 LRP8 GAL JCHAIN DKC1 TRPM4 ST6GALNAC2 CD1E UCHL5 QPCT APLP2 SCGB1D2 TSPAN8 SERINC5 HBZ CIAO3 TGFBI
IDE NPY BHLHE41 PLAAT4 IFT57 SLC6A15 TP63 IFRD2 CDKN2C NRIP1 TASOR HSPA1A EPHB2 HMBS HOXD1 KRT15 GMPR IL13RA2 PKP1 CCNB2 GNG11 AXL ATAD2 DEPTOR NCOA2
CADM1 ACSM3 SUCLG2 PDZRN3 KLK3 AMIGO2 IGFBP6 SLC25A14 GNAS CCNA2 KIF2A CLGN DCT SPINT2 DHCR24 TWF1 PDE10A TENT5A TMEM158 KLK6 MDK ADD3 DEPDC1 AMMECR1 FBXO21
NVL ENOPH1 FAM171A1 RTN2 TARP AEBP1 DCLK1 TM4SF1 PMEPA1 SLC39A4 CLC PLAT NAV3 RPS6KA5 OLFM4 ODC1 FNDC3B C1R BMP4 BAZ1A PERP IDH1 PPP3CA DPYSL3 CSGALNACT1
RAD23B TBC1D9 NRN1 CEMIP CXCL8 KLK2 CHN1 HLA-DQA1 GABRE LGALS3 NRCAM EIF5A LGALS3BP MAP7 ITPR3 NEFH LSM5 SORD CD36 CALML3 SPP1 SCUBE2 CASP10 MAGEC2 RIPK4
PPOX GPAA1 TPPP3 PLEKHA5 GDF15 EGR2 PLK1 ADAMTS1 PMP22 CFI PTCH1 RCN2 LUM MAGEA3 CDCP1 GRAMD1B PDLIM4 PRKCA ATP10B MELK CD38 HOXC6 LMO2 SERPINE2 UGDH
HDAC4 GBP1 FGF13 FABP5 SYNM CDHR1 RBP1 AZGP1 SV2B LGR5 ROBO1 PDE4D PRSS3 STUB1 VLDLR MAP2K6 ADO NKX3-1 HK2 CACNA1A ASPH ARL6IP5 EPB41L4B VSNL1 E2F2
LIMCH1 NELL2 DEGS1 PCP4 ALOX15B MYLK STMN2 SLCO3A1 COL7A1 AKR1C1 MAP3K5 PDZK1IP1 CHMP6 SEMA3C TSPAN5 MAF SFRP1 PPA2 FABP6 CHI3L1 GALNT7 NCAPG2 ZW10 COL4A5 IGSF3
COL6A3 KLK10 NID2 CIDEA KDM5D FZD10 TNC CCNF AQP3 CYBA CTNNAL1 TFAP2C KLK7 GFOD1 GOLIM4 CCP110 RHOBTB3 TBC1D31 SORL1 LXN MOCOS HMGB2

Down-regulated or lower (244):
AAMDC, ABHD4, ACTA1, ADA, ADH1B, AKR1A1, ALDOB, ALOX5AP, ANO1, ANXA6, ANXA9, AOC1, APBB2, ARHGEF10, ARRB2, ASMTL, ASPN, ATF3, ATP5MC2, ATP6V1D, B3GNT2, BAD, BCL2A1, BCL2L1, BGN,
BHMT2, BLNK, BPIFA1, C5AR1, C7, CAMK2N1, CAPG, CARHSP1, CBS, CCN2, CD52, CDK14, CDKN1A, CERS2, CFDP1, CLDN10, CLEC3B, CLIC3, COG7, COL11A1, COL4A3, COMMD9, COMT, COX7A1, CPT1A,
CREB3L1, CRIP1, CSTB, CTNND1, CYFIP2, CYP3A5, DAPK1, DAXX, DDIT4, DPYS, ECI1, EFHD1, EIF2S3, EIF4EBP1, ENPEP, EPS8L2, ESD, EVA1B, FBLN5, FCN3, FGFR4, FHL1, FKBP1B, FOLR2, FSTL1,
FXYD2, FXYD5, FXYD6, GAB2, GABARAPL2, GABRP, GAPDH, GBA3, GC, GCH1, GLUL, GOLT1B, GOT1, GPER1, GPR137B, GPR183, GPR65, GPX4, GSTA1, GYPC, HCLS1, HOPX, HPGD, HSD17B6, HSPA8,
HTR2B, HYAL1, ICAM2, IER5, IFI27, IFITM1, IFITM2, IFT20, IL32, IL33R, IMPA2, IRF8, ISYNA1, JAM2, KCNJ15, KDELR3, KLF6, LASP1, LSM1, LSP1, LTA4H, LY86, LY96, MAP3K8, METRN,
MFAP5, MME, MMP10, MMP19, MS4A4A, MS4A6A, MT1E, MTMR11, MUC5AC, MUC5B, MYL12B, MZT2A, NDUFA3, NEBL, NFATC3, NHERF1, NPIPB3, PAK1, PAPSS2, PBX1, PCK2, PCSK1N, PDZK1, PFKL, PGAM1,
PIK3C2B, PKIG, PLCE1, PLCG2, PLIN2, PLSCR4, PLXNB2, PNMA2, PODXL, POLR2L, PRDX1, PRELID3A, PROM1, PTGER4, PXMP2, QKI, QPRT, RAB11FIP1, RAB17, RAB8B, RABAC1, RAMP1, RASGRP2, RASSF2, RFTN1,
RGCC, RNASE1, RPL13, RPL26, RPL29, RPL36, RPS6KA2, RRAS2, RUBCNL, RUFY2, S100P, SALL1, SAMD4A, SCRG1, SDC4, SEC14L1, SELENOP, SERPINB2, SERPINB9, SERPINE1, SESN1, SF3B5, SGPP1, SIX2, SLC12A7,
SLC17A3, SLCO4C1, SMCO4, SMPDL3A, SNRPB, SRC, SRSF5, STK26, STX7, SULT1A1, SULT1C2, TARBP1, TBC1D2B, TCL1A, TEK, TFF2, TFPI, THBS1, TJP2, TM4SF4, TMEM14A, TMEM176A, TMEM176B, TNIP1, TNNT1,
TREM1, TRIP10, TSC22D3, TUBB2A, TUBB2B, TXNDC9, U2AF1, UCHL1, UQCRC2, UQCRH, VCAM1, VPS72, WIF1, XYLT1, YIF1A, ZDHHC7, ZMAT3, ZNF277, ZYX

Set: ZD-7114
